# RORA KO MOUSE GSE23736 CREEDSID GENE 1154 UP

Organism: Mus musculus (genes given as human orthologs)
Source: ChEA3 benchmark signatures
Content: genes that go up after a single transcription factor is knocked out, knocked down or overexpressed (GEO study)

Genes (115):
ABCB11, AGO4, AGT, AHSG, ALB, ALDH1B1, AMBP, ANG, ANGPTL1, APOA2, APOE, APOM, ARID5B, ASS1, C3, C4B, C8B, CBR1, CBS, CD5L, CDK5R2, COL18A1, COX17, CSAD, CTH,
CTSL, CYP39A1, DDI2, DEFA3, DEXI, DNAJC12, DRC10, ELOVL3, ENHO, ERRFI1, FBXO2, FGB, FGG, FGL1, FOXH1, FOXQ1, FTH1, G6PC1, GC, GGT6, GNMT, GRIN2D, GSTM1, GSTM3, GSTP1,
GULOP, H1-10, H2BC1, H2BC12, H2BC14, HP, HPD, HPX, HSF1, ID3, IGFBP1, IGFBP2, IL5, ITIH3, ITIH4, KHSRP, KLF2, LARS2, LBP, LRG1, MAT1A, MID1IP1, MT-CO2, MT-ND4L, MT2A,
NNMT, NRN1, OAZ1, PPA1, PTMS, PTPRZ1, RAVER2, RBP4, RDH12, RNASE4, RPL37A, RPL5, RPL7A, RPL8, RPS14, RUSC1, SELENOP, SERPINA7, SLC22A12, SLC25A19, SLC25A25, SLC4A9, SMAGP, SQSTM1, STS,
SULT1E1, SYN1, TAGLN, TAT, TFAM, TFAP2E, TLR9, TM7SF2, TMSB4X, TPT1, TSC22D1, TTR, TUBB2A, VTN, ZFPM1
